# CRCGN015_MCF10A.WT.HP_24H:O23

Organism: Homo sapiens
Source: Harmonizome dataset Carcinogenome Chemical Perturbation Carcinogenicity Signatures
Set type: small molecule perturbation
Association: gene-small molecule perturbation associations by differential expression of gene following small molecule perturbation
Measurement: gene expression by L1000 assay

acetamide 35.0 um perturbation at 24 h in MCF10A.WT.HP (Carcinogenome)

Increased expression (14):
CCDC92, BZW2, ABHD4, LSR, KLHL9, MAMLD1, ZNF451, TBPL1, SLC25A13, TLCD3A, DENND2D, EAPP, ITGAE, ANKMY2

Decreased expression (19):
CANT1, GDF15, CDC25B, DNAJA3, HMG20B, MAP4K4, PCCB, MSN, PSMB8, TENT4A, PRPF4, UBE3C, COPS7A, RBM15B, CREB1, TIMP1, MRPS2, PSMD2, EPHX2
